Gene list: Macitentan_HS-578T
Species: Homo sapiens
Database: Harmonizome dataset Tahoe Therapeutics Tahoe 100M Perturbation Atlas
Description: Macitentan perturbation in HS-578T cell line (Tahoe Therapeutics)
Set type: drug perturbation
Association: gene-drug perturbation associations by differential expression of gene following drug perturbation
Measurement: gene expression by RNA-seq

Increased expression (100):
- TRIO (trio Rho guanine nucleotide exchange factor)
- MYH9 (myosin heavy chain 9)
- VEGFA (vascular endothelial growth factor A)
- FN1 (fibronectin 1)
- KCNMA1 (potassium calcium-activated channel subfamily M alpha 1)
- CADM1 (cell adhesion molecule 1)
- HSP90AB1 (heat shock protein 90 alpha family class B member 1)
- ATP13A3 (ATPase 13A3)
- GOLGA4 (golgin A4)
- NPM1 (nucleophosmin 1)
- EEF2 (eukaryotic translation elongation factor 2)
- UBR5 (ubiquitin protein ligase E3 component n-recognin 5)
- HSP90B1 (heat shock protein 90 beta family member 1)
- CXCL8 (C-X-C motif chemokine ligand 8)
- LDHA (lactate dehydrogenase A)
- NAV2 (neuron navigator 2)
- ENO1 (enolase 1)
- PDE10A (phosphodiesterase 10A)
- CAMTA1 (calmodulin binding transcription activator 1)
- ZNF292 (zinc finger protein 292)
- ANKRD11 (ankyrin repeat domain 11)
- ARRDC3 (arrestin domain containing 3)
- PTMA (prothymosin alpha)
- NAMPT (nicotinamide phosphoribosyltransferase)
- SPOCK1 (SPARC (osteonectin), cwcv and kazal like domains proteoglycan 1)
- HIVEP2 (HIVEP zinc finger 2)
- SHB (SH2 domain containing adaptor protein B)
- TNFRSF10B (TNF receptor superfamily member 10b)
- PPP1R15A (protein phosphatase 1 regulatory subunit 15A)
- HNRNPA2B1 (heterogeneous nuclear ribonucleoprotein A2/B1)
- CDH13 (cadherin 13)
- KLF7 (KLF transcription factor 7)
- ADAM17 (ADAM metallopeptidase domain 17)
- NFE2L1 (NFE2 like bZIP transcription factor 1)
- PTK2 (protein tyrosine kinase 2)
- SPAG9 (sperm associated antigen 9)
- JARID2 (jumonji and AT-rich interaction domain containing 2)
- UBA6 (ubiquitin like modifier activating enzyme 6)
- TNIP1 (TNFAIP3 interacting protein 1)
- OGA (O-GlcNAcase)
- RPL3 (ribosomal protein L3)
- PRRC2C (proline rich coiled-coil 2C)
- MSN (moesin)
- COL4A1 (collagen type IV alpha 1 chain)
- KMT2E (lysine methyltransferase 2E (inactive))
- HILPDA (hypoxia inducible lipid droplet associated)
- RPS3 (ribosomal protein S3)
- QKI (QKI, KH domain containing RNA binding)
- FOXJ3 (forkhead box J3)
- MAP4 (microtubule associated protein 4)
- SMAD3 (SMAD family member 3)
- USP3 (ubiquitin specific peptidase 3)
- KIF1B (kinesin family member 1B)
- EEF1A1 (eukaryotic translation elongation factor 1 alpha 1)
- ADAM9 (ADAM metallopeptidase domain 9)
- PABPC1 (poly(A) binding protein cytoplasmic 1)
- AKT3 (AKT serine/threonine kinase 3)
- PACSIN2 (protein kinase C and casein kinase substrate in neurons 2)
- MATR3 (matrin 3)
- OPTN (optineurin)
- BZW1 (basic leucine zipper and W2 domains 1)
- HNRNPDL (heterogeneous nuclear ribonucleoprotein D like)
- HYOU1 (hypoxia up-regulated 1)
- P4HA1 (prolyl 4-hydroxylase subunit alpha 1)
- CTNNA1 (catenin alpha 1)
- HSP90AA1 (heat shock protein 90 alpha family class A member 1)
- POSTN (periostin)
- TPR (translocated promoter region, nuclear basket protein)
- HNRNPA1 (heterogeneous nuclear ribonucleoprotein A1)
- NDRG1 (N-myc downstream regulated 1)
- BNIP3L (BCL2 interacting protein 3 like)
- MED15 (mediator complex subunit 15)
- ACTR3 (actin related protein 3)
- KTN1 (kinectin 1)
- RPS8 (ribosomal protein S8)
- TFG (trafficking from ER to golgi regulator)
- LOXL2 (lysyl oxidase like 2)
- PRELID2 (PRELI domain containing 2)
- SYNCRIP (synaptotagmin binding cytoplasmic RNA interacting protein)
- PPME1 (protein phosphatase methylesterase 1)
- SFPQ (splicing factor proline and glutamine rich)
- RLF (RLF zinc finger)
- ESYT2 (extended synaptotagmin 2)
- EIF4G2 (eukaryotic translation initiation factor 4 gamma 2)
- YBX1 (Y-box binding protein 1)
- COL5A1 (collagen type V alpha 1 chain)
- SETD5 (SET domain containing 5)
- FTH1 (ferritin heavy chain 1)
- GRB10 (growth factor receptor bound protein 10)
- HOOK2 (hook microtubule tethering protein 2)
- MRTFA (myocardin related transcription factor A)
- BRD4 (bromodomain containing 4)
- FGFR1 (fibroblast growth factor receptor 1)
- GNAI3 (G protein subunit alpha i3)
- CCNY (cyclin Y)
- PDE8A (phosphodiesterase 8A)
- ECPAS (Ecm29 proteasome adaptor and scaffold)
- EIF3A (eukaryotic translation initiation factor 3 subunit A)
- DEK (DEK proto-oncogene)
- LUC7L3 (LUC7 like 3 pre-mRNA splicing factor)

Decreased expression (100):
- COL1A1 (collagen type I alpha 1 chain)
- GAPDH (glyceraldehyde-3-phosphate dehydrogenase)
- PLOD2 (procollagen-lysine,2-oxoglutarate 5-dioxygenase 2)
- IGFBP3 (insulin like growth factor binding protein 3)
- NKAIN3 (sodium/potassium transporting ATPase interacting 3)
- TMSB10 (thymosin beta 10)
- FBN1 (fibrillin 1)
- MT2A (metallothionein 2A)
- GLIS3 (GLIS family zinc finger 3)
- CD44 (CD44 molecule (IN blood group))
- ZBTB20 (zinc finger and BTB domain containing 20)
- VCL (vinculin)
- LOX (lysyl oxidase)
- COL1A2 (collagen type I alpha 2 chain)
- VIM (vimentin)
- EXT1 (exostosin glycosyltransferase 1)
- WWTR1 (WW domain containing transcription regulator 1)
- PSD3 (pleckstrin and Sec7 domain containing 3)
- HMGA2 (high mobility group AT-hook 2)
- LOC112694756 (uncharaterized LOC112694756)
- SEMA5A (semaphorin 5A)
- OSMR (oncostatin M receptor)
- CNTN5 (contactin 5)
- FTL (ferritin light chain)
- PALLD (palladin, cytoskeletal associated protein)
- EGR1 (early growth response 1)
- TM4SF1 (transmembrane 4 L six family member 1)
- DPYD (dihydropyrimidine dehydrogenase)
- TRPS1 (transcriptional repressor GATA binding 1)
- NREP (neuronal regeneration related protein)
- TIMP1 (TIMP metallopeptidase inhibitor 1)
- SLC4A7 (solute carrier family 4 member 7)
- MBNL1 (muscleblind like splicing regulator 1)
- IER3 (immediate early response 3)
- PDLIM5 (PDZ and LIM domain 5)
- HLA-B (major histocompatibility complex, class I, B)
- SPARC (secreted protein acidic and cysteine rich)
- HSPA5 (heat shock protein family A (Hsp70) member 5)
- F3 (coagulation factor III, tissue factor)
- RPL35A (ribosomal protein L35a)
- PDE4D (phosphodiesterase 4D)
- PHLDA1 (pleckstrin homology like domain family A member 1)
- MARCKS (myristoylated alanine rich protein kinase C substrate)
- ERRFI1 (ERBB receptor feedback inhibitor 1)
- MT1X (metallothionein 1X)
- LIMS1 (LIM zinc finger domain containing 1)
- LTBP1 (latent transforming growth factor beta binding protein 1)
- TFPI (tissue factor pathway inhibitor)
- P4HA2 (prolyl 4-hydroxylase subunit alpha 2)
- TGFBI (transforming growth factor beta induced)
- IGFBP7 (insulin like growth factor binding protein 7)
- TMEM158 (transmembrane protein 158)
- ZBTB38 (zinc finger and BTB domain containing 38)
- ITGA5 (integrin subunit alpha 5)
- ITGA2 (integrin subunit alpha 2)
- RIGI (RNA sensor RIG-I)
- LGALS1 (galectin 1)
- ASPH (aspartate beta-hydroxylase)
- IFI6 (interferon alpha inducible protein 6)
- EDIL3 (EGF like and discoidin domains 3)
- DCBLD2 (discoidin, CUB and LCCL domain containing 2)
- BPTF (bromodomain PHD finger transcription factor)
- SVIL (supervillin)
- VDAC1 (voltage dependent anion channel 1)
- CLMP (CXADR like cell adhesion molecule)
- EBF1 (EBF transcription factor 1)
- AHNAK (AHNAK nucleoprotein)
- SPDYA (speedy/RINGO cell cycle regulator family member A)
- TIMP3 (TIMP metallopeptidase inhibitor 3)
- PIEZO2 (piezo type mechanosensitive ion channel component 2)
- ADAM12 (ADAM metallopeptidase domain 12)
- MICAL2 (microtubule associated monooxygenase, calponin and LIM domain containing 2)
- SLC38A2 (solute carrier family 38 member 2)
- RSU1 (Ras suppressor protein 1)
- NRP1 (neuropilin 1)
- PRSS23 (serine protease 23)
- RFX8 (regulatory factor X8)
- SDC2 (syndecan 2)
- SEC22A (SEC22 homolog A, vesicle trafficking protein)
- ZSWIM6 (zinc finger SWIM-type containing 6)
- CPQ (carboxypeptidase Q)
- CDK14 (cyclin dependent kinase 14)
- IL6 (interleukin 6)
- NABP1 (nucleic acid binding protein 1)
- MAGI2 (membrane associated guanylate kinase, WW and PDZ domain containing 2)
- CALD1 (caldesmon 1)
- TAPBP (TAP binding protein)
- PALM2AKAP2 (PALM2 and AKAP2 fusion)
- ACTG1 (actin gamma 1)
- NEK10 (NIMA related kinase 10)
- TPM1 (tropomyosin 1)
- BBS9 (Bardet-Biedl syndrome 9)
- INTS6 (integrator complex subunit 6)
- HLA-A (major histocompatibility complex, class I, A)
- FNDC3A (fibronectin type III domain containing 3A)
- FOXP1 (forkhead box P1)
- NFATC2 (nuclear factor of activated T cells 2)
- ATP2B4 (ATPase plasma membrane Ca2+ transporting 4)
- S100A10 (S100 calcium binding protein A10)
- VPS13B (vacuolar protein sorting 13 homolog B)
